# ZNF831

Organism: Homo sapiens
Source: Enrichr library LINCS L1000 CRISPR KO Consensus Sigs
Set type: genes differentially expressed after knockdown, knockout, mutation or overexpression of the named gene
Resource: https://maayanlab.cloud/sigcom-lincs/#/Download

Up-regulated or higher (248):
ABI2, ABLIM1, ACOT7, ADCY3, AGR2, AKR1B10, ALDH18A1, ALDH1A1, ALOX15B, AMIGO2, ANO10, ANXA2, ARHGEF3, ARL1, ASCL1, ASH2L, ATF3, ATG101, ATP10B, ATP2B1, ATP6V1D, AVPI1, AXL, BASP1, BDH2,
BEX1, BEX3, BST2, BTBD3, BTG2, CA2, CADM1, CALCRL, CARHSP1, CASP10, CASP8, CAVIN2, CCSER2, CD40, CD48, CD55, CD59, CDC37, CDH13, CDS1, CETN2, CFH, CHP1, CLCA1, CLIC3,
CLU, COG5, COX7A2L, CPS1, CST3, CTSS, CYFIP1, CYP1A1, CYP4B1, DAPK1, DCTN4, DEFB1, DEFB4A, DENND4A, DHRS2, DKK3, DLK1, DMD, DNAJB1, DRAM1, DRC9, DSE, EIF3I, ELL2, EMX2,
ERAP2, ERCC1, ERGIC3, ERLIN2, FBLN5, FGFR1, FOSB, FRY, GAD1, GALNT6, GAPDH, GATA6, GATM, GDI2, GHITM, GIMAP4, GNAQ, GRAMD2B, GSTP1, HAL, HBB, HBEGF, HMGCS2, HSD17B12, HSPA8,
HSPB8, ID1, ID3, IER3IP1, IFI27, IFITM1, IGBP1, IL15, IL18, IL1R2, IL32, IL6ST, INPP5F, IRF8, ITGB3, JAM3, KLF4, KRT18, KYNU, L1CAM, LBH, LIMA1, LMCD1, LMO2, LSM1,
LTA4H, LY75, MAGED2, MAGEH1, MAL, MAP3K7CL, MCL1, MDFIC, ME2, MECOM, MSLN, MSMB, MT1E, MT1F, MTMR11, MYBPC1, MYL6B, MYOF, NANS, NAP1L1, NAT1, NCF2, NCOA4, NDP, NEDD9,
NEFH, NLGN4X, NOD2, NOTCH2, NR2F2, NR3C1, NR4A1, NUBPL, NUDT4, OAZ1, OXTR, P3H2, PADI2, PDCD4, PDLIM1, PDZK1IP1, PEG3, PELI1, PEX2, PFKM, PGC, PGD, PIK3C2B, PIP5K1B, PLAC8,
PLIN3, PLLP, PLPBP, POF1B, PON2, PRKAG1, PRMT1, PSAP, PTK2, PTPRN2, PUDP, QKI, RAB11FIP1, RASSF2, RELB, RGCC, RGS10, RNASET2, RPL26, RPS9, RRAS2, RRP12, RSL1D1, SCGB1A1, SELENOW,
SERPINB1, SERPINB6, SERPINB7, SERPINB8, SGK1, SIDT2, SIK1, SLC22A4, SLC41A3, SNAP25, SPART, SST, STK17A, STOM, STXBP6, SULT1C2, SYNGR3, TAGLN2, TCIM, TCTN3, TFF3, THG1L, TJP2, TM4SF1, TM9SF3,
TMEM165, TNFSF10, TNIP1, TNNC1, TNNT1, TOB2, TPPP3, TRIM16, TRIM22, TSPAN31, TSPAN8, TTN, UBE4B, UCHL1, UQCRC2, VAMP8, VNN1, VWA5A, VWF, WFDC2, ZFAND6, ZNF185, ZSCAN31

Down-regulated or lower (244):
A2M, ACSL1, ADGRF5, ADH1B, ADIPOQ, AEBP1, AGAP1, ALOX5, AMDHD2, ANGPTL2, ANKRD11, ANKRD36, APOD, ARHGAP32, ASPH, ASPN, AZU1, BAG6, BAHCC1, BGN, BHLHE41, BMI1, BRD2, BRD4, CALD1,
CAMP, CASP2, CBX6, CCL11, CCN3, CCNB1, CD38, CD79A, CDC45, CHI3L1, CLCN7, CLGN, CLK2, CNN3, COL10A1, COL11A1, COL5A1, COL6A1, COL6A2, COL6A3, COLEC12, COMP, CRABP2, CRISP3, CSRP2,
CST7, CTSA, CTSD, CTSG, CTSK, CTSW, CTSZ, CXADR, CXCL14, DBI, DDR2, DEFA4, DEGS1, DEPTOR, DIP2C, DNMT3A, DNMT3B, DPEP1, DSP, DVL3, EGFL6, ELANE, ENOPH1, EPB41L4B, F5,
FABP4, FAM117A, FAP, FASN, FGB, FKBP11, FNDC3B, G0S2, GAL, GAS1, GLOD4, GNA11, GNAS, GNG11, GOLGA8A, GPNMB, GREM1, GRK2, GUCY1A1, GYG2, HAUS3, HGF, HNRNPL, HOXC6, IGFBP5,
IGLL1, IKZF1, INSM1, IPO13, JMJD6, KCNN2, KCNS3, KLHL24, KRT19, LGR5, LIMCH1, LIN28A, LMO3, LOX, LRFN4, LRIG1, LRP5, LRRC15, LRRFIP1, LSS, LTF, LUM, LY6E, MAOA, MAP7,
MAZ, MBP, MDM4, MEST, MIS18BP1, MMP11, MMP9, MRM3, MTRR, MXRA7, MYB, NEK2, NID2, NPIPA1, NPY, NRN1, NUSAP1, NVL, NXN, OLFM4, PAX5, PCDH9, PCOLCE, PCOLCE2, PCP4,
PDGFRA, PDGFRL, PDLIM3, PDP1, PDZRN3, PEG10, PFKP, PIK3CA, PIK3R1, PILRB, PLAAT3, PLAAT4, PLIN1, PLOD2, PLXNC1, PMEL, PMP22, POLE, POSTN, POU2AF1, PPARG, PPP1R1A, PPP3CA, PRKCB, PROM1,
PRPF3, PRPF8, PRRC2A, PSD3, RAB26, RGS16, RRAGD, S100A8, S100A9, SAFB2, SATB2, SCGB1D2, SCGB2A2, SCN3A, SCPEP1, SCUBE2, SDC3, SERPINF1, SF3A2, SGCE, SLBP, SLC16A6, SLC25A1, SLC27A3, SLC35F2,
SLC75A1, SLCO1B3, SMAD7, SNAI2, SOX11, SPINK2, SPOCK1, SPON2, SRSF10, ST3GAL1, STEAP1, STK26, TARDBP, TBC1D16, TDO2, TGFB1, THBS2, TIMM22, TIMP3, TIMP4, TLN1, TMEM158, TNC, TNFAIP6, TOX3,
TRIB2, TSPAN4, TWIST1, VCAM1, VEGFA, VEGFB, VPREB3, VTCN1, WASF1, XAF1, ZBTB16, ZCCHC14, ZDHHC6, ZFHX4, ZNF281, ZNF395, ZNF423, ZNF512B, ZNF580
